PDE9A
Homo sapiens, Harmonizome dataset LINCS L1000 CMAP CRISPR Knockout Consensus Signatures

phosphodiesterase 9A. The protein encoded by this gene catalyzes the hydrolysis of cAMP and cGMP to their corresponding monophosphates. The encoded protein plays a role in signal transduction by regulating the intracellular concentration of these cyclic nucleotides. Multiple transcript variants encoding several different isoforms have been found for this gene. [provided by RefSeq, Jul 2008] (NCBI Entrez Gene Database, 5152)

Link: https://ncbi.nlm.nih.gov/gene/5152
Set type: gene perturbation
Association: gene-gene associations by differential expression of gene A following perturbation of gene B
Measurement: gene expression by L1000 assay

Increased expression (250):
S100A8, CHI3L1, KRT19, MMP7, LYZ, PPP1R3C, NPTX2, PROM1, NNMT, EEF1A2, YTHDF1, PRR7, DPYSL2, GUCY1A1, PHTF2, PLEKHM1, C4BPA, CXCL12, ALB, AZGP1, CLU, NFATC3, ANXA4, TNNI2, NFKBIE,
KAZN, SPINK1, SLC37A4, GPNMB, DHRS2, SNX10, GLS, MB, ZBTB18, PLXNB2, RIPOR2, LDOC1, AMIGO2, CCR2, CILP, TMSB15A, SLC38A1, TLCD3A, CST3, CCL19, KCTD12, ZNF91, CHST15, RNASE1, CD52,
ALCAM, SHB, FPR1, PNMA2, CRP, H2AX, PLBD1, LEPR, TNS3, FCN1, CD163, PLIN2, NOTCH2NLA, TSPAN4, LPCAT1, RAB15, DPYD, AURKB, S100A9, RARRES2, IL17RB, EXT1, AHR, HPGD, DDAH1,
FASN, ABCC3, VTCN1, SAMSN1, DYNLL1, BCL2L1, PLA1A, TBC1D9, APOB, SLC27A3, IGFBP1, DAPK1, ATP2B1, SPON2, CPB2, S100A4, RPA3, CLEC7A, AK4, ADH1B, THBS2, C7, MCUB, RBM3, IDH2,
PSMD2, EPAS1, PMM2, NRGN, CYP4B1, CBX3, ANPEP, TMT1A, PDLIM2, RBPMS, VNN1, SUB1, MYL2, PLCB1, ASGR2, ITGBL1, STUB1, ERBB4, STS, MAOB, G6PD, NUSAP1, SAA4, ICAM2, NACC2,
BARD1, FGFR3, BCKDK, MYBL1, DCN, CD36, LSM5, GUSB, CAMKK2, RNPS1, SLC6A8, ZFP36L1, ZNF512B, GTSE1, SLC39A8, ASPN, PSRC1, MGLL, LIMCH1, GAREM1, WWP2, NADK, FEN1, CHST12, ELF5,
SPINK2, TTC39A, STXBP2, FCGR2B, NENF, TNFSF13, FBXO21, CDC20, LSP1, MACROH2A1, GINS2, TCN1, AQP9, PBX1, AMPD2, WDR13, ORM1, VPS72, PLXNC1, ACSL1, CISH, APOH, LCP1, DHCR24, CHRDL1,
PRKACB, TNNC1, HSD17B2, F5, LY6E, FBP1, SLN, NCAPD2, ERG, MIOS, ARPC1B, BCAP31, FST, PTGIS, EXOSC2, C4BPB, PLA2G2A, APOD, TMEM106C, PYCARD, SERPINA7, THBS4, QPRT, CPVL, CMTM6,
RRM2, ZNF593, PLN, STEAP3, ACTA1, DCAF6, PXDN, CD300A, IRAK1, CBX6, EIF3B, MYO5C, HYOU1, ATP5ME, ELN, ZBTB16, CD63, MYBPC1, CYFIP2, PRPS2, CLDN5, ACTN1, KRT18, PCLAF, MS4A1,
NDRG2, C6, INSIG1, GCA, TBL1X, C1R, EFNB3, ANXA10, DGKZ, MAGEA3, IL1R1, CASP10, RAB8A, DMBT1, DCTPP1, PPP1R7, PRELP, ZNF423, SEPTIN9, C1orf174, MYH2, CYBB, PTPN13, COQ8A, EMP2

Decreased expression (250):
KRT6A, GJA1, IFI27, VSNL1, RCAN1, SERPINI1, RELB, PRAME, MX1, CHP1, SCGB2A1, NEFH, RGCC, GRIA2, KLK10, AQP3, SNHG32, CHGB, DNAJB9, IFIT1, COL5A2, H2AC6, CEACAM5, KRT6B, CXCL1,
SORD, POU4F1, ABCG1, KRT5, TNFSF10, H1-2, GRB7, NID2, PI3, SIRT3, ADM, LAMC2, ISG20, RPS5, SPRR2B, VLDLR, CXCL3, BPHL, ADI1, UCHL1, CST1, KRT16, ATP5F1B, KRT81, AHNAK2,
SPRR1B, PTCH1, CRIP1, IKZF1, AOC1, NTS, MMP10, COL15A1, AFF1, LRRN3, CLTB, GSTP1, ID3, SERPINB2, PSMD10, H2BC5, TCTA, TBX3, CHAC1, SAT1, ATF4, KLK11, MNAT1, SCEL, CALML3,
STXBP6, PGAP3, CXCL8, KRT17, NVL, PLAU, CCN2, STC1, INHBB, CYP26B1, STEAP1, CTSV, EGR1, HMGA1, MMP12, AGO3, NRN1, DDIT3, ME2, VPS28, RHCG, EMP1, RALB, EIF2S3, USP18,
SMARCA1, FCGBP, SLC3A2, CDCA4, LRP4, SATB2, NR4A2, TG, HLA-B, PEBP1, SERPINB3, CLDND1, SSR3, MYO1C, ZNF451, SERPINB4, NCK1, SPRR3, KLK7, WAC, E2F2, OXA1L, ASNS, VEGFA, TCF4,
PRPH, STMN2, SPARCL1, PCDH9, ERAP2, IL2RG, TDP2, CWH43, IFITM1, HSD17B8, TNC, DEFB1, PCK1, GPI, S100A7, ACP3, CA2, MAP2K6, CHKB, GLRX, AKR1B10, RANBP9, MCAM, FOXN3, PLS1,
HSP90B2P, CHRNA3, HSP90B1, ERO1A, SLC16A4, CD177, CXCL10, EYA2, TSG101, IGFBP5, MXI1, TAPBP, TRAPPC3, GCLC, SLC2A5, SH3BGR, ATP2B4, TOMM20, SPRR1A, TARS1, TARBP1, KLK6, NAB1, VDAC2, H2BC9,
HSD11B2, FGF9, TKTL1, SEMA3A, PILRB, WNT5A, CTNNA1, TFDP2, TSPAN8, ATF3, DDX10, NPR3, NME4, CRCT1, FABP5, PDE4B, NIPAL3, LIMA1, ZG16, GPC4, ELMO1, KCNK3, PAK1, CPSF1, BTG3,
ZNF195, DAXX, HERPUD1, HOXB7, AVPI1, SCGB2A2, HSPA13, ZEB1, GLCE, TCF12, CCDC68, IVNS1ABP, HSPA4L, DEFB4A, ACOT13, TDP1, USP16, ACTR6, TTC3, PLXDC1, SLC1A4, GARRE1, MBNL2, E2F5, PMAIP1,
CLASRP, RET, MMP11, MICA, ITGA6, OAS2, TRIM36, INHBA, CLCA4, PCOLCE2, AGPS, TGIF1, ADAMTS1, CALCOCO2, MPP1, NPIPA1, MSX1, LAMB3, LY9, PJA2, ELP3, HNRNPL, DNAJA1, LPXN, FOXF1
